Organism: Mus musculus (genes given as human orthologs)
Source: ChEA3 benchmark signatures
Content: genes that go up after a single transcription factor is knocked out, knocked down or overexpressed (GEO study)

Genes (285):
AKR1A1, PDGFA, TMBIM6, ETS2, ATP5F1B, LSM4, LGALS3, PTTG1IP, FAU, SLC2A1, NFIB, CKB, BNIP3L, TIMP2, DCTN6, DLK1, PPP1R3C, CDV3, DBX1, ANXA2, SELENOW, ARHGEF19, RPS21, MIF, ZYX,
TENM4, VCL, COL4A2, TRIM28, MSX1, F2R, CSRP2, NDUFA13, RPLP1, SULF1, COL4A1, CTNNB1, SIX1, PHACTR4, RPL9, BRI3, IGSF9, RPS12, COX14, HMGN3, GADD45G, PDE1B, CADPS2, PSAP, ANKMY2,
LDHA, BAG3, PIGX, TRIM8, SEMA4B, RGMA, ZFYVE21, MYL1, PARVA, HSD17B4, POP4, TUBB2B, RPL39, KLF5, CHRNB1, TCF7L1, RPS16, RPL34, PLEKHB1, PFKL, HINT2, MYCL, SALL2, ARF1, SACM1L,
FKBP8, DYNLT2B, MAGED1, RPL35, MANBAL, PTPRD, PPP1R9A, PKM, CRYM, RPS6, ENTPD4, RPL36A, VAT1L, THSD7B, RPL22, AXL, SLN, MT1A, RPS13, NCK2, PLCH2, PPP1R1A, SMARCA1, RPS27, DMRTA2,
NRCAM, CUL7, MGP, IGFBP5, UQCR10, SLC40A1, RPL27, ALDH2, NDUFA6, SPECC1L, EZR, WBP1L, IMPDH2, ALDOC, S100A8, IGFBP7, EMP1, RAB15, RPL3, CRIP2, HNRNPL, TMEM223, GNAI2, UBAP2, CYB5B,
NTAN1, CDKN1C, ACADM, PPP2CA, GARNL3, MAF1, CENPB, HEY1, SLC5A7, CSTB, STT3B, RPL35A, NFATC4, ABHD14B, RPL18, EEF1G, ATXN2, BDH2, DYNC1I2, RPL29, MMP14, CALML4, PCBP2, RPS2, FNBP1L,
CTNNA1, MYL6, ITPRID2, PDLIM3, REEP1, HIGD2A, NUAK2, EXT1, ARL6IP1, EDNRB, RPL12, TRIOBP, PSKH1, EML4, GSTA4, SEPTIN2, TNNT1, ADIPOR1, PPIC, TMEM256, IGF2, GAK, SPARC, INSM1, NHERF1,
SLC27A2, PRDX1, LAMC1, ENO1, POLR2F, HSD17B10, NRAS, NISCH, DDIT4L, KDM3A, CLDN4, RELN, PRR15, RBMS2, GPC1, LAMP2, MTCL1, TMEM9, CLDN6, HSD17B8, HYAL2, NFIX, APLP2, SNN, QARS,
PARM1, OGT, FCGRT, ENDOD1, FKBP4, NDRG1, GRHL2, ARGLU1, FNTB, ACTC1, DENND2B, STYX, COX8A, TPM1, PIK3R1, RPS15, B3GAT1, RNF44, PYCR2, PROSER1, LMO4, ST6GAL1, RPS4X, TEAD2, ZFP36L1,
ALAD, MSC, LDB1, CERS2, RAB8B, TXNIP, MYH9, TPBG, AMFR, ZMAT4, ROBO1, HSP90AB1, MARCKS, MIDN, RPS10, PSMB3, GLO1, IFITM2, GSPT1, NEDD8, LTBP3, MRPL33, SLC20A2, USE1, UQCRC2,
HSPA8, MAGED2, ACOT7, NXN, CYB5A, RPL23A, PEG3, GRB10, OST4, RPS9, RPL37, SIVA1, LRIG3, ATP5MC3, GPX1, ECH1, RNPEPL1, DTX3, FLRT3, MFAP2, COX5B, AGRN, FAM114A2, NREP, GAB1,
TMEM68, PDPN, RPL10, RPS14, TCF4, SDK1, GAPDH, ESRP1, RPS19, CTNNAL1

Experiment: INSM1 DEFICIENCY MOUSE GSE46139 CREEDSID GENE 299 UP
